oxytetracycline-1553
Homo sapiens, Harmonizome dataset CMAP Signatures of Differentially Expressed Genes for Small Molecules

Set type: small molecule perturbation
Association: gene-small molecule associations by differential expression of gene following small molecule perturbation
Measurement: gene expression by microarray

Increased expression (99):
ABCD4, AGRP, APH1A, AQP8, ARHGEF10L, AXL, BCL6, BMAL1, CCL20, CCNT1, CCR1, CD300A, CEL, CER1, CHKA, CLEC5A, CNNM2, CSH2, CYB561, DUSP2, DUSP8, ELF3, EMP1, EPHB2, EXT2,
FCMR, FN1, FOLH1, FUT8, GGA2, GNA13, GPR63, GPSM3, GSK3A, GTF2F2, H3C6, HCAR3, HIF1AN, HOXA10, IDH3G, IDS, IFIH1, ITGB5, ITPR2, JRKL, KATNBL1, KLF6, LAD1, LPP, MED31,
MMP19, MRM1, MS4A6A, MST1, NPPA, NTRK3, NUP214, OR2F1, ORC4, OSBPL2, OVGP1, PDLIM5, PDLIM7, PECAM1, PIP5K1B, PLSCR1, PPP2R5C, PRDM2, PRKAG2, PTK2, PTX3, RBM47, RGS13, RIMS2, RPP25,
RPS2, SEC23IP, SH3BP2, SIGLEC15, SIRT6, SLC6A8, SLC7A8, SOS1, SP3, SPRY4, SULT1B1, SUPT7L, TDRD3, THBS3, TMEM97, TOPORS, TRAF3IP3, TSFM, TSPYL2, WAS, WDR1, ZBED1, ZNF292, ZNF408

Decreased expression (99):
- MPDU1 (mannose-P-dolichol utilization defect 1)
- HOMER1 (homer scaffold protein 1)
- CLTCL1 (clathrin heavy chain like 1)
- SEMA4A (semaphorin 4A)
- SENP2 (SUMO specific peptidase 2)
- VSIG4 (V-set and immunoglobulin domain containing 4)
- SF3B2 (splicing factor 3b subunit 2)
- GMPPB (GDP-mannose pyrophosphorylase B)
- TSLIG3A (tRNA splicing ligase complex subunit 3A)
- MCM10 (minichromosome maintenance 10 replication initiation factor)
- DCP1A (decapping mRNA 1A)
- HSPA4L (heat shock protein family A (Hsp70) member 4 like)
- ZNF516 (zinc finger protein 516)
- SLC10A1 (solute carrier family 10 member 1)
- IFNA17 (interferon alpha 17)
- ALPK1 (alpha kinase 1)
- TMEM38B (transmembrane protein 38B)
- MRGBP (MRG domain binding protein)
- IFITM3 (interferon induced transmembrane protein 3)
- ATG4A (autophagy related 4A cysteine peptidase)
- NDST2 (N-deacetylase and N-sulfotransferase 2)
- MAPKBP1 (mitogen-activated protein kinase binding protein 1)
- TOR4A (torsin family 4 member A)
- HACD3 (3-hydroxyacyl-CoA dehydratase 3)
- MUTYH (mutY DNA glycosylase)
- COMMD3 (COMM domain containing 3)
- NME3 (NME/NM23 nucleoside diphosphate kinase 3)
- SMCO4 (single-pass membrane protein with coiled-coil domains 4)
- BMS1 (BMS1 ribosome biogenesis factor)
- PAK1IP1 (PAK1 interacting protein 1)
- MPV17 (mitochondrial inner membrane protein MPV17)
- PTGES2 (prostaglandin E synthase 2)
- DLST (dihydrolipoamide S-succinyltransferase)
- XPA (XPA, DNA damage recognition and repair factor)
- COMMD9 (COMM domain containing 9)
- WDR46 (WD repeat domain 46)
- HSPBAP1 (HSPB1 associated protein 1)
- NCAPH (non-SMC condensin I complex subunit H)
- EIF2AK2 (eukaryotic translation initiation factor 2 alpha kinase 2)
- C1GALT1C1 (C1GALT1 specific chaperone 1)
- SLC50A1 (solute carrier family 50 member 1)
- SNORA21 (small nucleolar RNA, H/ACA box 21)
- SLC43A1 (solute carrier family 43 member 1)
- TBL3 (transducin beta like 3)
- ERH (ERH mRNA splicing and mitosis factor)
- DCPS (decapping enzyme, scavenger)
- C11ORF48
- NPLOC4 (NPL4 homolog, ubiquitin recognition factor)
- YEATS4 (YEATS domain containing 4)
- LIAS (lipoic acid synthetase)
- DHRS7B (dehydrogenase/reductase 7B)
- UBE2NL (ubiquitin conjugating enzyme E2 N like (gene/pseudogene))
- ZNF430 (zinc finger protein 430)
- NEDD8 (NEDD8 ubiquitin like modifier)
- SDAD1 (SDA1 domain containing 1)
- THAP1 (THAP domain containing 1)
- MBTPS1 (membrane bound transcription factor peptidase, site 1)
- USPL1 (ubiquitin specific peptidase like 1)
- PISD (phosphatidylserine decarboxylase)
- GSTCD (glutathione S-transferase C-terminal domain containing)
- TERT (telomerase reverse transcriptase)
- SPECC1L (sperm antigen with calponin homology and coiled-coil domains 1 like)
- ANKZF1 (ankyrin repeat and zinc finger peptidyl tRNA hydrolase 1)
- PWP2 (PWP2 small subunit processome component)
- PRMT3 (protein arginine methyltransferase 3)
- MRPL28 (mitochondrial ribosomal protein L28)
- ORC1 (origin recognition complex subunit 1)
- NDUFS6 (NADH:ubiquinone oxidoreductase subunit S6)
- PCTP (phosphatidylcholine transfer protein)
- MBOAT2 (membrane bound glycerophospholipid O-acyltransferase 2)
- DNAJC24 (DnaJ heat shock protein family (Hsp40) member C24)
- SUCLA2 (succinate-CoA ligase ADP-forming subunit beta)
- RABL6 (RAB, member RAS oncogene family like 6)
- QTRT2 (queuine tRNA-ribosyltransferase accessory subunit 2)
- CHST2 (carbohydrate sulfotransferase 2)
- COQ4 (coenzyme Q4)
- POM121 (POM121 transmembrane nucleoporin)
- STAR (steroidogenic acute regulatory protein)
- COA7 (cytochrome c oxidase assembly factor 7)
- WT1-AS (WT1 antisense RNA)
- MACROD1 (mono-ADP ribosylhydrolase 1)
- SUPT5H (SPT5 homolog, DSIF elongation factor subunit)
- OGFRL1 (opioid growth factor receptor like 1)
- C1QTNF1 (C1q and TNF related 1)
- ATP13A1 (ATPase 13A1)
- MRPS34 (mitochondrial ribosomal protein S34)
- NECAB3 (N-terminal EF-hand calcium binding protein 3)
- CLDN15 (claudin 15)
- TARS2 (threonyl-tRNA synthetase 2, mitochondrial)
- KDM5C (lysine demethylase 5C)
- ZNF652 (zinc finger protein 652)
- ACSL5 (acyl-CoA synthetase long chain family member 5)
- ADAT1 (adenosine deaminase tRNA specific 1)
- PUS7L (pseudouridine synthase 7 like)
- DYM (dymeclin)
- PES1 (pescadillo ribosomal biogenesis factor 1)
- DIP2A (DIP2 acetate--CoA ligase A)
- ZBTB39 (zinc finger and BTB domain containing 39)
- AMT (aminomethyltransferase)
